Fumaric acid_Panc 03.27
Homo sapiens, Harmonizome dataset Tahoe Therapeutics Tahoe 100M Perturbation Atlas

Fumaric acid perturbation in Panc 03.27 cell line (Tahoe Therapeutics)

Set type: drug perturbation
Association: gene-drug perturbation associations by differential expression of gene following drug perturbation
Measurement: gene expression by RNA-seq

Increased expression (100):
- HLA-B (major histocompatibility complex, class I, B)
- KRT8 (keratin 8)
- GPRC5A (G protein-coupled receptor class C group 5 member A)
- TMSB4X (thymosin beta 4 X-linked)
- LAMB3 (laminin subunit beta 3)
- TNIP1 (TNFAIP3 interacting protein 1)
- MYH9 (myosin heavy chain 9)
- PLAU (plasminogen activator, urokinase)
- NDRG1 (N-myc downstream regulated 1)
- LOC112694756 (uncharaterized LOC112694756)
- MAP4K4 (mitogen-activated protein kinase kinase kinase kinase 4)
- PLEC (plectin)
- HNRNPA1 (heterogeneous nuclear ribonucleoprotein A1)
- BHLHE40 (basic helix-loop-helix family member e40)
- MACF1 (microtubule actin crosslinking factor 1)
- YWHAZ (tyrosine 3-monooxygenase/tryptophan 5-monooxygenase activation protein zeta)
- SLC2A1 (solute carrier family 2 member 1)
- KRT18 (keratin 18)
- TRIO (trio Rho guanine nucleotide exchange factor)
- NAV2 (neuron navigator 2)
- SMAD3 (SMAD family member 3)
- TMSB10 (thymosin beta 10)
- HLA-C (major histocompatibility complex, class I, C)
- KRT7 (keratin 7)
- ANXA11 (annexin A11)
- CD59 (CD59 molecule (CD59 blood group))
- B2M (beta-2-microglobulin)
- LDHA (lactate dehydrogenase A)
- PLAUR (plasminogen activator, urokinase receptor)
- DDIT4 (DNA damage inducible transcript 4)
- NONO (non-POU domain containing octamer binding)
- PGK1 (phosphoglycerate kinase 1)
- NUMA1 (nuclear mitotic apparatus protein 1)
- EIF4A2 (eukaryotic translation initiation factor 4A2)
- VEGFA (vascular endothelial growth factor A)
- ITGA3 (integrin subunit alpha 3)
- AFDN (afadin, adherens junction formation factor)
- NFKBIZ (NFKB inhibitor zeta)
- SQSTM1 (sequestosome 1)
- HLA-A (major histocompatibility complex, class I, A)
- UBE2H (ubiquitin conjugating enzyme E2 H)
- MAL2 (mal, T cell differentiation protein 2)
- FOSL1 (FOS like 1, AP-1 transcription factor subunit)
- ARGLU1 (arginine and glutamate rich 1)
- SEMA4B (semaphorin 4B)
- RPL3 (ribosomal protein L3)
- KDM3A (lysine demethylase 3A)
- TGM2 (transglutaminase 2)
- SDC4 (syndecan 4)
- YBX3 (Y-box binding protein 3)
- B4GALT5 (beta-1,4-galactosyltransferase 5)
- EEF2 (eukaryotic translation elongation factor 2)
- ARRDC3 (arrestin domain containing 3)
- ABTB2 (ankyrin repeat and BTB domain containing 2)
- NAMPT (nicotinamide phosphoribosyltransferase)
- AHNAK (AHNAK nucleoprotein)
- AFAP1 (actin filament associated protein 1)
- FNDC3B (fibronectin type III domain containing 3B)
- G0S2 (G0/G1 switch 2)
- EZR (ezrin)
- LAMC2 (laminin subunit gamma 2)
- TNFAIP2 (TNF alpha induced protein 2)
- HNRNPA2B1 (heterogeneous nuclear ribonucleoprotein A2/B1)
- IGFBP3 (insulin like growth factor binding protein 3)
- RLIM (ring finger protein, LIM domain interacting)
- SRRM2 (serine/arginine repetitive matrix 2)
- CNBP (CCHC-type zinc finger nucleic acid binding protein)
- OGA (O-GlcNAcase)
- YBX1 (Y-box binding protein 1)
- ADAR (adenosine deaminase RNA specific)
- MPRIP (myosin phosphatase Rho interacting protein)
- HNRNPH1 (heterogeneous nuclear ribonucleoprotein H1)
- EEF1A1 (eukaryotic translation elongation factor 1 alpha 1)
- TSC22D2 (TSC22 domain family member 2)
- CTNND1 (catenin delta 1)
- FLNB (filamin B)
- PTTG1IP (PTTG1 interacting protein)
- MYO5B (myosin VB)
- STAT3 (signal transducer and activator of transcription 3)
- RNF213 (ring finger protein 213)
- CNOT12 (CCR4-NOT transcription complex subunit 12)
- MED15 (mediator complex subunit 15)
- GRB10 (growth factor receptor bound protein 10)
- ANKRD11 (ankyrin repeat domain 11)
- YWHAG (tyrosine 3-monooxygenase/tryptophan 5-monooxygenase activation protein gamma)
- TJP2 (tight junction protein 2)
- PTPRJ (protein tyrosine phosphatase receptor type J)
- TPM4 (tropomyosin 4)
- PLAT (plasminogen activator, tissue type)
- PKM (pyruvate kinase M1/2)
- CAP1 (cyclase associated actin cytoskeleton regulatory protein 1)
- RAD21 (RAD21 cohesin complex component)
- WDR45B (WD repeat domain 45B)
- ERRFI1 (ERBB receptor feedback inhibitor 1)
- EFHD2 (EF-hand domain family member D2)
- CPNE1 (copine 1)
- NPEPPS (aminopeptidase puromycin sensitive)
- CEP250 (centrosomal protein 250)
- NIBAN2 (niban apoptosis regulator 2)
- COPG1 (coat protein complex I subunit gamma 1)

Decreased expression (100):
GAPDH, ITGA2, INTS6, HMGA1, ZBTB20, HERC4, TM4SF1, ZSWIM6, LMO7, HSP90B1, MBNL1, ANXA2, SMURF2, GOLGB1, EGFR, PLSCR1, CALM2, TPT1, TAF1D, PHF3, HSP90AA1, EFNA5, BPTF, AKAP9, PDLIM5,
DSG2, GOLGA4, SMC4, RPS8, GATAD2A, PARP14, PATJ, POTEF, CDK13, ZCCHC7, VPS13B, EHBP1, MBD5, RPS15, CANX, SENP5, RASAL2, ANKRD17, MTDH, USP34, ASH1L, DIAPH3, HMGB1, RPL21, ROCK1,
CLDN1, TCF12, ALCAM, PTMA, NF1, RPS27A, DEK, ANKHD1, EIF5B, CD2AP, RBMS2, SMCHD1, MKI67, FN1, FBXL20, HSP90AB1, HSPA5, N4BP2L2, SCD, INPP4B, ERBIN, ANKRD28, ARHGAP29, C6orf62, ZDHHC13,
ITGBL1, RABGAP1L, RTN3, SEC22A, BRAF, RPL8, ZNF638, GULP1, NABP1, SYNE2, RAB7A, DHX36, MINDY2, EIF3H, FAF1, GNAS, MAP4, RTKN2, EIF3A, NIPBL, TTC17, ARID4B, TAS2R14, SLC38A2, ITCH
